PMC6723146 (Table3)
Homo sapiens, Enrichr library Table Mining of CRISPR Studies

Study: PMC6723146
Set type: hits from tables of published CRISPR screens

Genes (16):
TOR1A, POTEM, SFR1, RPL31, ASAP3, GTF2H1, BAIAP2L1, EXOC5, MAP6D1, WFDC3, GARIN5A, PRRG1, RHOD, ALX4, EDF1, MRPS12
